CPC006 AGS 6H-glyburide-10.0
Homo sapiens, Enrichr library LINCS L1000 Chem Pert

Set type: genes differentially expressed after treatment with a drug or compound
Resource: https://clue.io/

Up-regulated or higher (94):
AAGAB, ABCE1, ABI2, APOA1, ARID4B, ATN1, ATP2A3, BRD3OS, CLEC16A, CLIP1, CLU, CNTNAP2, COPS7B, COPS8, CPSF4, CUL4B, DKFZP434A062, DTL, DTNA, DTX2, EPOR, EXT1, FASTKD5, FOXM1, GABBR2,
GALNT10, GCLC, GDF3, GRIN1, GUF1, H2BC8, HAVCR1, HIP1R, HUNK, IDH3B, IDUA, IFNA14, IGLL1, IL13RA1, IL17RC, INF2, ING1, INTS9, ITGA2B, ITGB1BP1, JMJD7, KBTBD2, KCNA3, KCNK5, KCNMA1,
KIAA0894, LMO4, LMX1B, LPAL2, LPCAT4, MAP2K2, MARS1, MEIS3P1, MTCL1, NAV2, NBR1, NCR3, NMT1, NOS2, NPAS2, NPDC1, NPRL3, NRP1, OLFML2B, PGAM1, PHKA1, PLXNB2, POU4F2, PRAF2, PRKCI,
PRPF18, PRPF4, PTPN21, PWP1, RAD50, RASGRP2, RPS6KB1, SRCAP, TAPBPL, TBC1D1, TCP10L3, TJAP1, TMEM132A, UBR7, ULK2, XK, YRDC, ZNF329, ZNF821

Down-regulated or lower (54):
- NR3C1 (nuclear receptor subfamily 3 group C member 1)
- HADHA (hydroxyacyl-CoA dehydrogenase trifunctional multienzyme complex subunit alpha)
- STAMBP (STAM binding protein)
- C6orf62 (chromosome 6 open reading frame 62)
- CBX1 (chromobox 1)
- NPRL2 (NPR2 like, GATOR1 complex subunit)
- ADH7 (alcohol dehydrogenase 7 (class IV), mu or sigma polypeptide)
- TNFRSF21 (TNF receptor superfamily member 21)
- FMO2 (flavin containing dimethylaniline monoxygenase 2)
- BRCA1 (BRCA1 DNA repair associated)
- NUDT7 (nudix hydrolase 7)
- ITGB3 (integrin subunit beta 3)
- CX3CL1 (C-X3-C motif chemokine ligand 1)
- CDK19 (cyclin dependent kinase 19)
- KDSR (3-ketodihydrosphingosine reductase)
- ABCC3 (ATP binding cassette subfamily C member 3)
- DDX17 (DEAD-box helicase 17)
- CDK6 (cyclin dependent kinase 6)
- GNA15 (G protein subunit alpha 15)
- GPR22 (G protein-coupled receptor 22)
- HEMK1 (HemK methyltransferase 1, mitochondrial release factors N(5)-glutamine)
- HCG4B (HLA complex group 4B)
- ERVMER34-1 (endogenous retrovirus group MER34 member 1, envelope)
- CAPZB (capping actin protein of muscle Z-line subunit beta)
- CDC45 (cell division cycle 45)
- CASP10 (caspase 10)
- BZW1 (basic leucine zipper and W2 domains 1)
- BOP1 (BOP1 ribosomal biogenesis factor)
- RAB27A (RAB27A, member RAS oncogene family)
- NQO2 (N-ribosyldihydronicotinamide:quinone dehydrogenase 2)
- GOLGB1 (golgin B1)
- ICMT (isoprenylcysteine carboxyl methyltransferase)
- FAM120A (family with sequence similarity 120 member A)
- CYP3A43 (cytochrome P450 family 3 subfamily A member 43)
- ATP5F1D (ATP synthase F1 subunit delta)
- TMEM243 (transmembrane protein 243)
- BMP2K (BMP2 inducible kinase)
- GABRA4 (gamma-aminobutyric acid type A receptor subunit alpha4)
- HNF4A (hepatocyte nuclear factor 4 alpha)
- ASGR2 (asialoglycoprotein receptor 2)
- ARFRP1 (ARF related protein 1)
- UTP25 (UTP25 small subunit processome component)
- CRYZ (crystallin zeta)
- ADAM20 (ADAM metallopeptidase domain 20)
- ADGRB3 (adhesion G protein-coupled receptor B3)
- ABCD1 (ATP binding cassette subfamily D member 1)
- ESRRA (estrogen related receptor alpha)
- ATP2C2 (ATPase secretory pathway Ca2+ transporting 2)
- BLK (BLK proto-oncogene, Src family tyrosine kinase)
- CTAG2 (cancer/testis antigen 2)
- DCUN1D4 (defective in cullin neddylation 1 domain containing 4)
- AMZ2 (archaelysin family metallopeptidase 2)
- CCL18 (C-C motif chemokine ligand 18)
- HNRNPL (heterogeneous nuclear ribonucleoprotein L)
